# ZFP91

Organism: Homo sapiens
Source: Harmonizome dataset LINCS L1000 CMAP CRISPR Knockout Consensus Signatures
Set type: gene perturbation
Association: gene-gene associations by differential expression of gene A following perturbation of gene B
Measurement: gene expression by L1000 assay

ZFP91 zinc finger protein. The protein encoded by this gene is a member of the zinc finger family of proteins. The gene product contains C2H2-type domains, which are the classical zinc finger domains found in numerous nucleic acid-binding proteins. This protein functions as a regulator of the non-canonical NF-kappaB pathway in lymphotoxin-beta receptor signaling. Alternative splicing results in multiple transcript variants. A read-through transcript variant composed of ZFP91 and the downstream CNTF gene sequence has been identified, but it is thought to be non-coding. Read-through transcription of ZFP91 and CNTF has also been observed in mouse. A ZFP91-related pseudogene has also been identified on chromosome 2. [provided by RefSeq, Oct 2010] (NCBI Entrez Gene Database, 80829)

Increased expression (249):
USP7, GAPDH, RPS4Y1, DNAJA3, ADH1B, FABP4, KDM5D, EIF1AY, MAGEA3, ADIRF, IL7R, SLC6A8, CD52, SCGB2A2, SNX11, CXADR, GREM1, CLU, CXCL14, GNAS, CAMK2N1, PCK1, LRRFIP1, PDE2A, IGFBP2,
TXNDC9, CYP4B1, HBB, SCGB1D2, MMD, CPM, DDX3Y, CLEC3B, FKBP1B, TIMP3, AQP1, TMEM158, ZNF395, FAM162A, TMSB15A, SFTPD, TGFBR3, MT1E, ESR1, CD40, CASP2, PRAME, ARNT2, MT1X, MT1G,
HPGD, MT1F, MYBL1, MS4A1, HILPDA, BFAR, NPY1R, PLA2G4A, C4BPA, TWIST1, GUSBP3, ACKR3, PPL, UGT2B17, GPNMB, JCHAIN, EMP2, FGFR2, SEPHS2, FZD5, PSMA7, ADM, PLEKHM1, COL6A1, SEC62,
AOC3, NRN1, LCP1, IFI6, IGFBP5, CEACAM7, SCGB2A1, TPD52, SDC2, CFD, TATDN2, PAX5, NETO2, TENT4A, BTG3, MECOM, SFTPC, HSD17B6, BEX1, CYB5A, PCP4, PDPK1, CAV1, GGH, ALB,
RNASE1, EIF2S3, SEMA4C, ELOB, SERPIND1, CDR2, TSPAN13, HSD17B2, FABP1, ID1, FOXF2, CA4, AMIGO2, COBLL1, PRKAR2B, CPB2, LMO3, LCK, POLR3K, RAI2, FBLN1, THY1, INA, DESI1, CCN5,
SYNGR3, SPINK1, EIF5A, GBE1, SDC1, ORC1, LITAF, IL13RA2, CYB5R3, MMP11, ANKRD11, FZD10, NID1, ISG15, PLPPR4, CARHSP1, RGS16, LEFTY1, ENO2, CNIH4, GNG11, PRDX2, KLRB1, RSL1D1, AQP3,
UBN1, CHN1, MOXD1, SLC26A2, GPM6B, NDUFB8, ATP5ME, ATG3, MAGEA12, TMEM186, ASPN, GTF2H2B, NMU, USP9Y, MCOLN1, SERF2, LUM, GCHFR, FOXF1, VPREB3, SAP30, PGAM1, MT1HL1, SH3BGRL, CD36,
A2M, CBS, DDHD2, CD72, TMEM204, S100A2, ZCCHC2, TNS3, ATP5F1E, BANP, TESK1, CCL19, APOH, UGT2B15, QRSL1, ENY2, PBK, SEMA5A, PSAP, ADI1, ZNF91, VTN, DNMT3A, NEDD9, ZNF124,
TCL1A, SCUBE2, EPHX1, TFAP2C, GSTT1, DEPP1, BRD2, UQCRH, ERGIC2, ROBO1, VKORC1, MRPS18B, FGG, ITGA4, NDUFAB1, NSFL1C, ISG20, TOX3, RFTN1, ADIPOQ, CIAO3, EIF4E2, ZBED1, EPS8, TRPS1,
UBXN7, PSCA, FANCI, CCN3, CRK, PCLO, CDIPT, C1orf174, SEC14L1, SLC20A1, GLOD4, SLCO3A1, CRIP2, LDOC1, PFKL, MFAP3L, ATP1B3, MOB4, ORC6, DNM1L, BCAS2, UBE2I, DNASE1L3, RAPGEF5

Decreased expression (250):
LCN2 TSPAN8 TCN1 CXCL8 CXCL1 LTF TTN PDZK1IP1 CXCL5 SVIL RARRES1 MYBPC1 LXN XIC SOX9 TNFSF10 PLK2 IKBKE AZGP1 SIRT3 PDE4DIP CKM SLC4A4 ARID4A DLK1
MYOF ZDHHC6 DAPK1 BHLHE41 AGR2 GOLM1 ALDH3A1 SMC1A NID2 NAV3 PNMA2 MYL1 TM4SF1 TNIK CASP10 KLHL41 MSMB PRUNE2 CHP1 SMPX ACTA1 OLFML2B GAS1 PTK2 TNNC2
BIN1 MYOT TNNC1 SPATS2L SPRY2 SNCA P3H2 TGM2 TIMM9 ZC3H12A S100A11 KCTD12 ABCG2 SELL SERPINB3 AKR1B10 ANXA3 ITM2A ANO10 ACTN2 MB CSRP3 ASCL1 VNN1 CHD7
TPK1 MYL2 GALNT3 SYNE1 PDLIM3 KRT19 DMD GRWD1 GALNT6 IFRD2 ME1 SERPINB4 SLN SFRP4 TARP STEAP1 KLK6 PTPRD DES PGGHG SAV1 GCNT3 DDX11 MARCHF3 FABP7
ALDH3B1 PLAAT4 FUT8 TSPAN1 COL16A1 NAMPT GALC WLS LIMA1 TARBP1 IGFBP4 PLAU CYTL1 ACAT2 TNFAIP3 IL2RG OAT SPATA20 YBX3 FAM111A MYL11 MYRF MAP7 PLAUR ALDH1A1
MUC5AC CD74 CYP1B1 TACSTD2 TPM3 PEG3 MSRB2 LAT2 ADO MICU2 RELB WFDC2 CSGALNACT1 TCAP THBS4 MYOZ2 ACTC1 ZNF106 TMC5 PTPRE RCBTB2 NFKBIE ATF3 HBEGF PDE4D
ENC1 CXCL6 FCGBP CAPRIN1 CAPN3 CTNND1 AHI1 RNF128 ZBTB18 CRYAB TPPP3 MYOM2 LGR5 NES IRS2 KCNJ16 KIF5C TNNI2 MUC4 TMEM135 COLGALT2 SLC16A4 ADD3 MYH2 JUNB
SULT1C2 EGR2 FAIM2 DIXDC1 NRCAM ADAM22 CLDN10 TNNI1 LCP2 SAMD4A SLC7A7 HEPH CNTN1 FOXC1 KLK11 SPAG1 NEK9 FLNC BCL3 SPINT2 SERPINB1 ZSCAN18 SPA17 ATP10B TNFRSF10B
IL27RA APOBEC2 GRAMD1B ARHGDIB MET SC5D CXCL3 CNOT4 HSPG2 OPTN FUT2 KLF2 HS3ST1 IFRD1 PROM1 JAG1 HSPB8 NFATC3 ADGRE1 TFF1 VPS13C GALNT7 BAZ2B CCN2 ENO3
ASXL2 IRF1 STAT1 HAS2 DUSP10 DUSP5 RIN2 BICC1 CHST11 PELI2 ZBTB20 ECHS1 IPO5 GUCY2C CDH3 PMP2 TBC1D12 BGN POSTN PPP1R15A KLK10 HACD1 AMPD3 SLF2 TRRAP

Link: https://ncbi.nlm.nih.gov/gene/80829
